Organism: Homo sapiens
Source: Enrichr library L1000 Kinase and GPCR Perturbations
Set type: genes differentially expressed after knockdown, knockout, mutation or overexpression of the named gene
Resource: https://clue.io/

Up-regulated or higher (300):
PRDM9 TEX13A USP49 ATF7 ZNF442 TBC1D22B CTAGE1 NR5A1 HNF4G GNRHR SLC6A2 AKAP4 ZXDB SCNN1D LOC100127886 ATP2B3 THPO SAA3P SPACA1 BAIAP2L2 LOC100287483 XCR1 SHH CT62 SPRR2B
CDH7 ZSCAN2 RNF40 ATXN3L F2RL3 LY6G6E ALPI SLC24A1 ZIC4 RPL7 CRYBG2 IGF2BP2 LOC644450 ZNF157 GRK4 UBTF VPS50 LATS1 CHRNB4 LTB4R ADCY10 CHRNA4 EPB41L4A TRMT9B ADRA1A
NCLN ZNF355P PDE6H ATP1B4 PRKG1 SYCE1L NEU2 TAS2R9 NUDCD3 GABRG3 FAM186A DSCR4 NAGPA CAPN5 PKD2L2 GPR137 ANKRD40CL PCDHGB6 TBX1 NIN HCRT LAMC3 CT55 ATPAF2 FBXW10B
AP4E1 RAD21L1 HHLA2 COL4A3 SLC35F5 ESRRA TAOK2 IRGC TBX10 SPICE1 RPL19 ZNF80 LRRC3 TSR3 CDC14A LOC1720 PMS2P4 TECTA MROH9 KRT18 ACOXL IL17A BLZF1 LAMB4 OPRM1
ABCB11 RBP3 OR2W1 MRM1 TSKS DMP1 TBL3 SLC25A30 LINC00837 CCDC22 COL19A1 NECTIN1 H2AP ZPR1P1 CLN3 CADPS DPY19L1P1 LINC03124 HEXA-AS1 TTTY2 ARK2N DKFZP434C153 CEACAM21 LOC400084 LOC51145
PARD6B PRX RPS23 SSX5 HIF3A AMELX DDR1-DT PDC LOC100130354 RS1 AARS1 LINC00474 ZNF668 CFAP298 ZNF254 HCN4 GLP1R GPR135 NUFIP1 SMG7-AS1 KLK13 LINC00588 ADAM20 KRT37 SLC30A10
LOC100131298 PDE6A GUCY2C RARS2 FBXO4 DNAJC28 CCT8L2 LDHAL6B PACC1 BMP3 RCE1 IQCK GEMIN8 LOC100505960 BPESC1 GJA9 IFNA10 LRAT PLA2G3 RNMT CRYBB2P1 TEF GRID2 MVD GTPBP10
ANKRD34C FBXO22 EDA MPL TTC22 TSBP1 PIK3C2B MCM3AP IL2 NPY2R STK25 CCDC186 MC5R CTDP1 TRMT44 MYBBP1A CACFD1 TTPA CCDC144A KCNJ13 CLCN7 KRT12 VHL PCDH11X ZNF214
VENTXP1 CFAP410 H4C6 FZR1 PCDHA2 ASIC4 PPP1R37 ZNF780B CAPN10 GRIP1 AMELY PADI4 VAC14 CTSD PPEF2 BBS9 SPO11 MORC1 EXOC6B TP63 RUNX2 OPN1SW DOT1L RAB9BP1 ADRB2
TLL2 CACNG5 RSPH6A PEX5 ATP6V0C HOXD9 OR2J2 SLC28A2 GLRA3 CHRNB3 HUS1 CABP2 FABP2 FAM13C MYLK3 MTMR7 MAGEB4 PNPLA2 HTR7P1 PRKAA2 SELL NOVA2 PURG DOC2B COQ7
FLJ21369 ESRRB PSG1 USP53 GCM2 NR3C1 MRPL19 NPHP1 PPARA FAM204A RELB SLC25A31 KNL1 ATG9A RECQL5 CHRNA1 SCTR IFNA1 TEX12 DDX49 MCF2L2 DDX4 ADAM22 MTMR10 GLP2R
HNF4A NAG18 TRIB3 MTRF1L ASB4 TP53AIP1 SARDH IGH SEC14L4 LMTK2 H4C13 TRPC5 LOC646934 KRTAP4-7 TIMM8A ASPSCR1 MC2R AKIRIN2-AS1 RAB7A NEUROD4 CATR1 HES2 PSORS1C1 SOX30 PRO2964

Down-regulated or lower (300):
ABCD4, ACOX1, ACTG1, ACTR1B, ADAMTS13, ADAMTSL4, ADPGK, AFF1, AGTPBP1, AJAP1, ANO10, ANXA2P3, AOC2, APAF1, APC, ARHGAP1, ARHGAP26, ARHGAP45, ARID4B, ASMTL-AS1, ASXL1, ATAD5, BIRC5, BLTP3B, BNIP3,
BPY2, BRD7P3, BRME1, BTN2A3P, BTNL2, BUB1, CCDC82, CCDC85B, CCIN, CCKAR, CCNF, CD8B, CDC25C, CDCA8, CDK1, CDK13, CENPF, CENPI, CENPO, CEP164, CEP41, CHAF1B, CHRNA10, CHRNA6, CHRNE,
CHST10, CNNM3, CNTLN, CNTN2, CRACDL, CRHR1, CTC1, CTRC, CTRL, CYP2A7P1, DGCR5, DHODH, DHX58, DISC1, DLX6, DNAJA4, DRD2, DTNB, DYM, EED, EFCAB14, EGR1, EMSY, ENTR1, EPB41L2,
EPM2A, ERCC6L, FANCA, FBXO41, FBXO42, FGF16, FGF18, FGF3, FLJ20712, FOXE3, FOXN1, FSTL4, FTCD, GABRR2, GCGR, GEMIN2, GEMIN4, GEMIN7, GFRA3, GIPR, GJD2, GLMN, GLRX, GNAT1, GNB5,
GNRH1, GOLGA6A, GPATCH4, GRIN2C, GTF2A2, GTSE1, H2AC4, H3C8, H4C7, HABP4, HAP1, HDGFL3, HERC3, HGFAC, HJURP, HLCS, HOXC13, HRH3, HSPA8, HTT, HUWE1, ICE2, ICMT, IFNAR2, IL36R,
INCENP, INKA2, INO80D, INS, ITPK1, KALRN, KCNIP2, KCNJ14, KCNJ4, KDM3B, KISS1, KLHL25, KLKB1, KNTC1, KPLCE, KRTAP5-9, KSR1, LIME1, LINC00339, LINC01565, LOC100131825, LOC100288594, LOC100506571, LOC730227, LOC79999,
LPGAT1, LPL, MASP2, MCF2L-AS1, MCMBP, MDC1, MDM2, ME2, MED18, MGAT5, MKI67, MKNK1, MON2, MPIG6B, MT4, MTMR9, NCKIPSD, NDUFB3, NEIL3, NF1, NIF3L1, NPAT, NRXN1, NSFL1C, NT5M,
NTRK3, NUDT3, NUP88, NUP93, OBP2A, OBSCN, OCLM, OR10H2, OR7A17, OR7C1, P2RY4, PANK2, PART1, PATZ1, PAX8, PBRM1, PCDHB13, PCNX2, PDE10A, PDE6B, PFKFB1, PGM1, PHLDB1, PIN1P1, PLP2,
PML, PNLIPRP1, PPARG, PPFIA3, PPP1R10, PPP1R12A, PRKAG2, PROZ, PRR3, PRSS53, PRUNE1, PTPN11, PYGL, QRICH1, RAB3D, RAB40AL, RAD51C, RAP1GAP, RBM5, RBPJL, RDH8, RGSL1, RHPN1-AS1, RIMS2, RMI1,
RNASEH2B, RNF34, RNF8, RNPEP, RPL13P5, RPL39L, SART3, SEMA4F, SETX, SHMT1, SHPK, SIRT5, SLC22A17, SLC35F2, SLC6A7, SLC8A1, SLC9A7, SMARCC1, SMC5, SMIM8, SRGAP3, SRPK1, SRPK2, SSH1, STX2,
SUGP2, SUMO4, SYT12, TADA2A, TAF9B, TAS2R4, TBL1Y, TBL2, TBXT, TCERG1, TDP1, TFPT, THAP11, TIMELESS, TINF2, TLR6, TMCO6, TMEM62, TNR, TNRC6B, TPM1, TRAIP, TRHR, TRIM66, TROAP,
TUBB6, TYMS, UBA3, UCP3, UPK2, UPK3A, VPS13A, VPS16, VWA7, WDR48, WDR55, WNT6, XPC, YTHDC2, YWHAH-AS1, ZC3H13, ZFR2, ZKSCAN5, ZNF143, ZNF197, ZNF609, ZNF654, ZNF8, ZNF839, ZWINT

Set: SRC knockdown 96h HCC515
